MAST4
Homo sapiens, Harmonizome dataset LINCS L1000 CMAP CRISPR Knockout Consensus Signatures

microtubule associated serine/threonine kinase family member 4. This gene encodes a member of the microtubule-associated serine/threonine protein kinases. The proteins in this family contain a domain that gives the kinase the ability to determine its own scaffold to control the effects of their kinase activities. Alternative splicing results in multiple transcript variants encoding different isoforms. [provided by RefSeq, Mar 2014] (NCBI Entrez Gene Database, 375449)

Link: https://ncbi.nlm.nih.gov/gene/375449
Set type: gene perturbation
Association: gene-gene associations by differential expression of gene A following perturbation of gene B
Measurement: gene expression by L1000 assay

Increased expression (250):
MAP7, PCNA, S100P, CRISP3, CLC, CPE, DEFA4, LYZ, S100A12, MARCKS, ZMYM2, ANXA3, CEACAM8, CHGB, VCAM1, BASP1, BPI, SPOCK1, CXCL9, SPINT2, MMP9, CAMP, MTCL1, TFF1, ELANE,
TPD52L1, LTF, CIAPIN1, SERPINB5, GALNT7, MS4A3, CEACAM6, TCN1, CIAO3, QPCT, BICC1, MGAM, CXCL12, DAB2, TRIM29, PLCB4, HOXC6, BGN, SCGB1D2, CYTL1, MPO, NR2F6, RAB32, TYMS, S100A8,
GRIA2, SELENOP, COMP, CEACAM5, STK39, PCSK1, COL15A1, CTBP2, PERP, ARHGAP29, CCP110, NNMT, EPCAM, G0S2, PRKACB, CSTA, NTS, FBXO21, PRG2, EEF1A2, HMGCS2, AKR1C3, CA2, CEMIP, CPB1,
IGFBP5, PRUNE2, ST18, ACKR3, RAP1GAP2, GRB7, RGS5, HBD, SLC12A2, CAMK2N1, GREM1, AGTR1, SGK1, CST1, CKS2, DEPTOR, MNDA, ZMIZ1, ACD, DNAJC12, MAP3K5, S100A9, HSPA6, FCN1, SCGB2A2,
CDH17, HEPH, RRS1, RIN2, RNASE3, MMP3, EPS8L2, DMTF1, ST6GALNAC5, RXYLT1, SAP30, ESRP1, PDE10A, RNASE2, FA2H, KCNK3, PCDH9, COL10A1, BLNK, CYFIP2, UTP14A, SLC6A8, PTPRD, MMP12, HTRA1,
TAGLN, TERF1, GNA11, ALOX5, DNAJC6, ADCY1, MGLL, P2RY13, NDRG1, EPB41L3, OLFM4, KRT23, MYO1D, LRP2, HEBP2, GUCY2C, BIRC2, NPL, TBX3, SLC24A3, ANGPTL2, FCER1A, LY75, CST4, KRT7,
KLK6, DPYSL3, CYP4F3, PGLYRP1, TOX3, CARD10, SOX9, CFD, HHEX, MB, GJA1, CALB1, PAWR, CENPE, EPB41L4B, MYB, LYL1, F5, CANT1, MAF, SLC2A5, TXNDC9, KAZN, H2AZ2, FPR1,
LEF1, TGFBI, RGS13, CHPT1, ARNT2, TCP1, STC2, SERPINE2, CDA, ADRA2A, VSNL1, JUP, CYP26B1, MMP8, TOB1, SMC1A, SLC35F2, CAV2, KRT20, INSM1, NOX1, FABP1, MANSC1, SLC38A2, ATP9A,
ZNF423, TBL1XR1, RAB40B, PAK1, NRCAM, SLC31A2, SMPDL3A, GABRE, CSF2RB, CACNA1D, SPARC, DHCR7, PCK1, CD9, SEPTIN8, MFSD1, SLC27A2, PSD3, INSR, CNTN1, MICU2, ADD3, GJB3, LOXL1, ICA1,
KIF16B, RTN2, CILP, IRF6, PPM1H, SNX7, PFKFB3, SKAP2, MSH6, CDKN1B, ADGRG6, DCLK1, ALG5, EEF1E1, STX7, NME4, DYNLT3, MIPEP, CXADR, WFDC1, CD14, PDK4, PGD, SAC3D1, HNRNPR

Decreased expression (250):
IFI44L, BST2, ISG15, HERC5, IFI44, MX1, OAS2, MX2, CYP4B1, OAS1, USP18, LAMP3, PGC, IFIT1, LGALS13, HPGD, SFTPB, MDK, XAF1, DDX60, C4BPA, IFIH1, OASL, NES, HERC6,
PLAT, RSAD2, IFIT3, AP1S2, BCHE, MSX1, STK10, IFITM1, LCP1, EIF1AY, CRABP2, FOLR1, ARID4A, IFI6, PNMA2, UBE2L6, SP110, IFI27, PTN, SFTPA2, TMEM255A, IFIT5, IFIT2, LAPTM4B, EMP3,
LPCAT1, LGALS1, TOR1A, RIGI, SCGB1A1, ABCG2, MT1E, SLC75A1, CCL20, TGM2, GYPC, PDHX, SLC4A4, NKX2-1, CPM, APOC1, PLCB1, APOC2, OAS3, RTP4, CES1, TNFSF10, RPS4Y1, BAG2, ADCY7,
SLAMF1, LYPD1, IFI35, S100A2, DUSP2, LY6E, MLPH, ASS1, PSMD10, TAGLN2, GPR137B, PDZD2, RAB11FIP1, IFITM2, IFI16, CD48, HOMER1, PARP12, CCL5, TFPI, CFI, SFTPD, LGALS3BP, IQGAP2, H2BC5,
CARD8, DRC9, CASP8, SST, MPPED2, ADH5, GSTA4, CIT, ADH1C, SLC47A1, TNNC1, HOXC10, MXI1, OLFML2A, SYNM, NIBAN1, PODXL, MEF2C, DDX3Y, FMO2, IRF9, TMED9, OXTR, PTDSS1, RRAS2,
CD53, SFTPC, DPYD, TMOD1, RAMP1, KMO, NCKAP1L, IFITM3, FMO5, KDM5D, SAMHD1, SLC34A2, MIA, EIF5A, EPAS1, SPAG16, ARHGAP15, UFM1, CLEC2B, CALR, SOAT1, TDRD7, TRAPPC3, SHFL, DENND2B,
ISG20, GANAB, TSPYL5, DAPK1, FAM3C, HSD17B6, MOXD1, PIPOX, RGS4, RIPOR2, NXT2, KLF2, SLC39A8, G6PD, PIP4K2A, LIF, LDB2, IGF2BP3, DNMBP, FXYD6, SAMD9, GABRP, CD59, MATN2, SLIT2,
PHACTR1, CHRNA9, INPP4B, ECI2, ITGB2, SRC, ALOX15B, EYA2, SAA4, ADORA2B, CXCL8, LY6D, P4HA1, ST3GAL5, LGALS9, CRYBG1, FCER2, ICAM2, IL13RA2, DMD, C3, SPART, FKBP11, TMEM268, TYR,
AQP3, CTH, FOSL2, REG1A, RCAN1, YRDC, KAT2B, DDIT3, PLP1, LY96, NETO2, SLCO2A1, NID1, SP100, TRIP12, HEY1, PLAAT4, ALDH1A2, HSPA1A, ATF3, GPR183, SPRED2, ANXA9, ITGA3, GIMAP4,
S100A10, ALDH3B2, EGR2, ENO2, PENK, SPOCK2, FAM30A, C9orf78, TRIB2, CCNT1, CHST11, RETREG3, EIF2AK2, PEG10, SERTAD2, IRF7, DHRS2, ITGA4, EGR3, LPXN, SMG7, CAPN6, EFEMP1, ACP5, IL1RAP
